Gene list: Goserelin (acetate)_NCI-H2122
Species: Homo sapiens
Database: Harmonizome dataset Tahoe Therapeutics Tahoe 100M Perturbation Atlas
Description: Goserelin (acetate) perturbation in NCI-H2122 cell line (Tahoe Therapeutics)
Set type: drug perturbation
Association: gene-drug perturbation associations by differential expression of gene following drug perturbation
Measurement: gene expression by RNA-seq

Increased expression (100):
FN1, SEMA3C, HSPH1, MYO5B, ASPH, MMAB, HSP90AB1, CD55, HSP90AA1, KYNU, DDX60, TM4SF1, LMO7, SAMD4A, KRT17, FTH1, ESYT2, ITGA2, HIVEP2, VMP1, AKAP9, PRELID2, IMMP2L, CHORDC1, ERC2,
SMURF1, VIM, MACF1, TPT1, HSPA8, HSP90B1, MAST4, RAB11FIP1, RBMS1, TBC1D22A, ITPRID2, GPRC5A, SMOC1, ST3GAL1, NBAS, FMN1, MAGI2, HNRNPC, EPAS1, SERPINE2, NR3C1, IQGAP1, TAX1BP1, AKAP13, DNAJB1,
P4HB, PPFIBP1, RABGEF1, PTPN12, MT2A, ARID5B, NAV1, TUT7, TOP1, HSPA5, LAMC2, NDRG1, MUC16, SLC7A2, BAIAP2L1, AFDN, TAC4, ANKHD1, DUSP10, GAPDH, MYO1E, CALR, GALNT2, UTRN, UBE2R2,
ANXA1, SON, RND3, RSAD2, ATP11A, CEP350, GLCCI1, KMT2C, UHMK1, SCARB1, GRB10, RPS6KA3, PLA2G4A, OSMR, TMTC2, BNIP3L, SPDYA, MUC5B, UBC, LAMA4, SMAD3, ROBO2, SNAPC1, ENO1, PLOD2

Decreased expression (100):
- JMJD1C (jumonji domain containing 1C)
- FHIP1A (FHF complex subunit HOOK interacting protein 1A)
- NAV2 (neuron navigator 2)
- IGF2 (insulin like growth factor 2)
- MAML2 (mastermind like transcriptional coactivator 2)
- AGAP1 (ArfGAP with GTPase domain, ankyrin repeat and PH domain 1)
- TCF7L2 (transcription factor 7 like 2)
- ITCH (itchy E3 ubiquitin protein ligase)
- MAN2A1 (mannosidase alpha class 2A member 1)
- ZNF292 (zinc finger protein 292)
- APBB2 (amyloid beta precursor protein binding family B member 2)
- AHNAK (AHNAK nucleoprotein)
- WAC (WW domain containing adaptor with coiled-coil)
- ACTG1 (actin gamma 1)
- MAML3 (mastermind like transcriptional coactivator 3)
- ANKRD10 (ankyrin repeat domain 10)
- P4HA1 (prolyl 4-hydroxylase subunit alpha 1)
- KANSL1 (KAT8 regulatory NSL complex subunit 1)
- OGA (O-GlcNAcase)
- RBM39 (RNA binding motif protein 39)
- FMNL2 (formin like 2)
- ARF4 (ARF GTPase 4)
- NT5C2 (5'-nucleotidase, cytosolic II)
- EEPD1 (endonuclease/exonuclease/phosphatase family domain containing 1)
- GNAS (GNAS complex locus)
- SQSTM1 (sequestosome 1)
- PDE10A (phosphodiesterase 10A)
- RAB1A (RAB1A, member RAS oncogene family)
- ZNF638 (zinc finger protein 638)
- BRWD1 (bromodomain and WD repeat domain containing 1)
- NBEA (neurobeachin)
- ELF2 (E74 like ETS transcription factor 2)
- LCORL (ligand dependent nuclear receptor corepressor like)
- WNK1 (WNK lysine deficient protein kinase 1)
- TBL1X (transducin beta like 1 X-linked)
- STAT1 (signal transducer and activator of transcription 1)
- PAPOLA (poly(A) polymerase alpha)
- ABCG1 (ATP binding cassette subfamily G member 1)
- SEPTIN2 (septin 2)
- HPCAL1 (hippocalcin like 1)
- ARID4B (AT-rich interaction domain 4B)
- HOMER1 (homer scaffold protein 1)
- SCD (stearoyl-CoA desaturase)
- STK24 (serine/threonine kinase 24)
- SNX14 (sorting nexin 14)
- TRPM7 (transient receptor potential cation channel subfamily M member 7)
- AHNAK2 (AHNAK nucleoprotein 2)
- CFDP1 (chromatin remodeling protein CFDP1)
- PRKCA (protein kinase C alpha)
- SARNP (SAP domain containing ribonucleoprotein)
- ARHGAP12 (Rho GTPase activating protein 12)
- VTI1A (vesicle transport through interaction with t-SNAREs 1A)
- SETD2 (SET domain containing 2, histone lysine methyltransferase)
- IGF2BP3 (insulin like growth factor 2 mRNA binding protein 3)
- CAMK2D (calcium/calmodulin dependent protein kinase II delta)
- RORA (RAR related orphan receptor A)
- FAM13A (family with sequence similarity 13 member A)
- HDAC9 (histone deacetylase 9)
- DENND4A (DENN domain containing 4A)
- LEMD3 (LEM domain containing 3)
- CDC42BPA (CDC42 binding protein kinase alpha)
- NFE2L2 (NFE2 like bZIP transcription factor 2)
- TULP4 (TUB like protein 4)
- CHD1 (chromodomain helicase DNA binding protein 1)
- ADAMTS6 (ADAM metallopeptidase with thrombospondin type 1 motif 6)
- CHD7 (chromodomain helicase DNA binding protein 7)
- AP3B1 (adaptor related protein complex 3 subunit beta 1)
- CNNM2 (cyclin and CBS domain divalent metal cation transport mediator 2)
- EGFR (epidermal growth factor receptor)
- NFAT5 (nuclear factor of activated T cells 5)
- USP3 (ubiquitin specific peptidase 3)
- PAFAH1B1 (platelet activating factor acetylhydrolase 1b regulatory subunit 1)
- TXNRD1 (thioredoxin reductase 1)
- RB1CC1 (RB1 inducible coiled-coil 1)
- WSB1 (WD repeat and SOCS box containing 1)
- YME1L1 (YME1 like 1 ATPase)
- SP100 (SP100 nuclear body protein)
- CLMP (CXADR like cell adhesion molecule)
- ZNF207 (zinc finger protein 207)
- ARHGAP26 (Rho GTPase activating protein 26)
- CADM1 (cell adhesion molecule 1)
- LRRFIP2 (LRR binding FLII interacting protein 2)
- NGLY1 (N-glycanase 1)
- SAMD12 (sterile alpha motif domain containing 12)
- RLIM (ring finger protein, LIM domain interacting)
- OSBPL8 (oxysterol binding protein like 8)
- MAP4K3 (mitogen-activated protein kinase kinase kinase kinase 3)
- HMGXB3 (HMG-box containing 3)
- ZNF609 (zinc finger protein 609)
- POLR2A (RNA polymerase II subunit A)
- RBPJ (recombination signal binding protein for immunoglobulin kappa J region)
- MAGI3 (membrane associated guanylate kinase, WW and PDZ domain containing 3)
- MSI2 (musashi RNA binding protein 2)
- MAPK8 (mitogen-activated protein kinase 8)
- USP36 (ubiquitin specific peptidase 36)
- TUSC3 (tumor suppressor candidate 3)
- PLAUR (plasminogen activator, urokinase receptor)
- TXNIP (thioredoxin interacting protein)
- SOCS5 (suppressor of cytokine signaling 5)
- MALT1 (MALT1 paracaspase)
